Gene list: Benztropine (mesylate)_HCT15
Species: Homo sapiens
Database: Harmonizome dataset Tahoe Therapeutics Tahoe 100M Perturbation Atlas
Description: Benztropine (mesylate) perturbation in HCT15 cell line (Tahoe Therapeutics)
Set type: drug perturbation
Association: gene-drug perturbation associations by differential expression of gene following drug perturbation
Measurement: gene expression by RNA-seq

Increased expression (100):
EIF4G2, GBE1, EEF2, PABPC1, AHNAK, IMMP2L, ENO1, VEGFA, P4HA1, SLC2A3, HNRNPA2B1, MYH9, FAT1, HSP90AA1, TPM3, EEF1A1, PFKFB3, TNFRSF10B, PRELID2, KMT2C, ANXA2, B2M, FAF1, PDIA3, DSCAM,
ATXN1, NDRG1, WWOX, HLA-A, SLC2A1, VCL, DSPP, FHIT, PATJ, HELZ, MYO1D, KMT2E, BNIP3L, APLP2, EGLN1, OGA, PRKAR1A, ZNF292, FTH1, ADAR, RPL37A, KTN1, AGAP1, STAT1, RPS8,
FHIP1A, PTMA, WAC, SRRM2, ZC3HAV1, SF3A1, PCBP2, KLF6, TPM4, DDIT4, EIF4A2, TAC4, YEATS2, RRM2, RNF24, HLA-B, TJP1, DIAPH1, DSG2, CTNNA1, NUCKS1, EIF4H, RPS3, SNX9, HSPA8,
ITGB1, BRD4, ITGA2, HOXB9, HNRNPA1, ARRDC3, SAMD12, SMAD3, KIF5B, BRD2, DDX39B, RUNX1, UBC, TNRC6A, UBE2E1, POTEF, SFTPA2, SET, CHD4, RNF213, MAP2K1, FOS, MANBA, KDM4C, RPS6

Decreased expression (100):
HSPA5, TMSB10, ARF4, HDLBP, HSP90B1, DLG1, COPB2, MON2, LDHA, SLC38A2, MORF4L2, ANKHD1, WSB1, ANKRD17, FTL, SCFD2, GOLGA3, COG5, ERRFI1, SLC25A36, HSP90AB1, CDK13, DDX17, ATRX, YWHAE,
EHBP1, SLCO1B3-SLCO1B7, MYOF, SRPRA, RPLP1, ASH1L, LOC112694756, GNAS, ARL6IP1, AFF4, ATM, MKI67, RPS24, LMO7, LCORL, EIF4G3, BLZF1, PRAG1, LARP1B, ILF3, PCMT1, ARF1, SQSTM1, DYM, ARHGAP5,
MGAT5, TMEM123, ZMYND8, RPL4, SCD, RAB10, POLR3D, MORC4, CALM2, DNAJA1, RAD21, BKGD, SPDYA, MBD5, RNF43, GOLT1B, UFM1, PJA2, SLCO1B3, PPFIBP1, SERINC5, ASPM, SEC22A, HNRNPC, TBC1D23,
SRSF1, AP3B1, CCT4, HMGB2, PPP1R10, MCFD2, TESK2, TFRC, MSI2, RPL34, PRC1, AKAP9, SLC9D1, GCC2, NME7, FOXO3, SEC24A, CERT1, ZFC3H1, LRPPRC, CFAP96, LRBA, RPL14, RAPGEF6, RHOBTB3
